Organism: Mus musculus (genes given as human orthologs)
Source: Harmonizome dataset RummaGEO Gene Perturbation Signatures
Set type: gene perturbation
Association: gene-gene perturbation associations by differential expression of genes across RNA-seq samples from NCBI GEO
Measurement: gene expression by RNA-seq

Increased expression (18):
- CCDC160 (coiled-coil domain containing 160)
- CCDC183 (coiled-coil domain containing 183)
- CD9 (CD9 molecule)
- CHKA (choline kinase alpha)
- DMAC2 (distal membrane arm assembly component 2)
- LSS (lanosterol synthase)
- MAGEH1 (MAGE family member H1)
- MCOLN1 (mucolipin TRP cation channel 1)
- MLANA (melan-A)
- MYO1E (myosin IE)
- NRXN2 (neurexin 2)
- RARB (retinoic acid receptor beta)
- TCTN1 (tectonic family member 1)
- TTLL3 (tubulin tyrosine ligase like 3)
- TTLL4 (tubulin tyrosine ligase like 4)
- TUBGCP4 (tubulin gamma complex component 4)
- WDR97 (WD repeat domain 97)
- YBX2 (Y-box binding protein 2)

Decreased expression (55):
- MAN1A1 (mannosidase alpha class 1A member 1)
- ITM2B (integral membrane protein 2B)
- PLSCR4 (phospholipid scramblase 4)
- MGAM (maltase-glucoamylase)
- RPL41 (ribosomal protein L41)
- CLTC (clathrin heavy chain)
- CHCHD3 (coiled-coil-helix-coiled-coil-helix domain containing 3)
- SATB1 (SATB homeobox 1)
- MAP3K20 (mitogen-activated protein kinase kinase kinase 20)
- KLF6 (KLF transcription factor 6)
- USP45 (ubiquitin specific peptidase 45)
- TLN1 (talin 1)
- SERPINF1 (serpin family F member 1)
- CYBB (cytochrome b-245 beta chain)
- MCMBP (minichromosome maintenance complex binding protein)
- INPP5D (inositol polyphosphate-5-phosphatase D)
- RAG2 (recombination activating 2)
- KIT (KIT proto-oncogene, receptor tyrosine kinase)
- SAMD9L (sterile alpha motif domain containing 9 like)
- VPREB1 (V-set pre-B cell surrogate light chain 1)
- EEIG2 (EEIG family member 2)
- DPM3 (dolichyl-phosphate mannosyltransferase subunit 3, regulatory)
- JMY (junction mediating and regulatory protein, p53 cofactor)
- ACTG1 (actin gamma 1)
- RAB27A (RAB27A, member RAS oncogene family)
- BNIP3L (BCL2 interacting protein 3 like)
- IRF2BP2 (interferon regulatory factor 2 binding protein 2)
- FXYD5 (FXYD domain containing ion transport regulator 5)
- XPOT (exportin for tRNA)
- TNKS2 (tankyrase 2)
- RPS6KA3 (ribosomal protein S6 kinase A3)
- ARLN (allregulin)
- WWP1 (WW domain containing E3 ubiquitin protein ligase 1)
- PCDH9 (protocadherin 9)
- CDH17 (cadherin 17)
- EPB41 (erythrocyte membrane protein band 4.1)
- PRKCB (protein kinase C beta)
- ARHGEF3 (Rho guanine nucleotide exchange factor 3)
- MPRIP (myosin phosphatase Rho interacting protein)
- RFWD3 (ring finger and WD repeat domain 3)
- PTPN4 (protein tyrosine phosphatase non-receptor type 4)
- MSN (moesin)
- RNF187 (ring finger protein 187)
- NLRP3 (NLR family pyrin domain containing 3)
- CBX2 (chromobox 2)
- KIAA1671 (KIAA1671)
- SNN (stannin)
- GIMAP4 (GTPase, IMAP family member 4)
- ARHGEF16 (Rho guanine nucleotide exchange factor 16)
- ABLIM1 (actin binding LIM protein 1)
- CSNK1G3 (casein kinase 1 gamma 3)
- AFAP1L2 (actin filament associated protein 1 like 2)
- TCF7L2 (transcription factor 7 like 2)
- MFSD6 (major facilitator superfamily domain containing 6)
- INPP4B (inositol polyphosphate-4-phosphatase type II B)

Set: GSE136238_1_v_3_ebf1_mouse
bm ebf1 ko 4oht 72h withdrawal [ebf1 ctl strain background f2 (c57bl6 ebf1kox129) bone marrow / b cell progenitor cells /variation retrovirally transduced pmig stable expression rna seq witdrawel vs bm ebf1 ko 4oht [ebf1 ctl+4oht strain background f2 (c57bl6 ebf1kox129) bone marrow / b cell progenitor cells /variation retrovirally transduced pmig stable expression rna seq cultured (RummaGEO, )
Study: GSE136238
Link: https://rummageo.com/term-search?q=GSE136238
